Organism: Homo sapiens
Source: Enrichr library LINCS L1000 Chem Pert
Set type: genes differentially expressed after treatment with a drug or compound
Resource: https://clue.io/

Up-regulated or higher (164):
PRKCA REEP1 MINDY1 MMP7 HLA-DOB ABHD4 ADH1B ELP1 HOXA5 SLC13A3 ID2 FXYD3 FGFR2 GDPD5 CCDC92 APOC2 QPRT RBKS AKR1C1 SLC26A2 LSS PDZK1IP1 SERPINA1 ACSF2 CHI3L2
CCL5 HERPUD1 TBX2 SH3YL1 IFI27 DDX3Y CX3CR1 MSRB1 DACH1 DEFB1 HMGCS1 LY75 ACAA1 LIMCH1 CLIC3 PNMA2 GSTA1 RIDA SESN1 ERBB2 PTX3 SYNE2 CEBPA MPC2 HMGCS2
STAT3 HMOX1 GSTA4 CAT SGK1 RGS1 DST CDKN2C AKR1C2 TYROBP CCNG2 KAZN LGALS2 MYO10 CFI PROM1 CFB LMO2 FGFR3 KCNJ15 PCK2 PDCD4 PBLD CETN2 TDRD7
SULT1C2 TTC39A CCNG1 FGG DAPK1 EPS8L2 RAB40B SNN DDB2 MSMO1 PTGS1 HSDL2 KYNU ADH6 TMEM97 IFIT1 CYP27A1 DDIT4 ARMCX6 SLC4A4 FADS1 UBE2A MAF GPER1 MVP
SLC7A7 HCP5 AGT NXT2 FXYD2 YPEL5 DHRS7 SQLE SEMA5A HLA-C SNHG32 PMM1 GATM PRKAR2B ADCY9 RBM15B DUSP1 TTC3 NFIL3 KLF4 NEDD9 SCD VAT1 TST ANXA4
NIPSNAP1 FTH1 AMACR UCP2 ALDH6A1 UGT2B28 WWOX SLPI PLAAT4 HLA-B FGB ALDH8A1 HP FOXO4 SERPINA3 MAPT CTSD BDH2 KLHDC2 PDLIM1 TUBA1A SEL1L3 MTMR11 MYBL1 C5
BMP7 SIDT2 CA2 PIK3R1 ALOX5AP ALDH4A1 NPC2 AKR1C3 APOE PDZK1 ALAD FABP1 FARP1 CYP2B7P

Down-regulated or lower (134):
- ACTG2 (actin gamma 2, smooth muscle)
- ACKR1 (atypical chemokine receptor 1 (Duffy blood group))
- FHL2 (four and a half LIM domains 2)
- ALDH1A3 (aldehyde dehydrogenase 1 family member A3)
- STIP1 (stress induced phosphoprotein 1)
- MT1X (metallothionein 1X)
- SLC16A3 (solute carrier family 16 member 3)
- ASPH (aspartate beta-hydroxylase)
- ADM (adrenomedullin)
- THBS1 (thrombospondin 1)
- STEAP1 (STEAP family member 1)
- IER3 (immediate early response 3)
- CD55 (CD55 molecule (Cromer blood group))
- TGFBR2 (transforming growth factor beta receptor 2)
- LIF (LIF interleukin 6 family cytokine)
- NOP16 (NOP16 nucleolar protein)
- COL6A3 (collagen type VI alpha 3 chain)
- EREG (epiregulin)
- CSGALNACT1 (chondroitin sulfate N-acetylgalactosaminyltransferase 1)
- TFRC (transferrin receptor)
- DUSP6 (dual specificity phosphatase 6)
- ERG (ETS transcription factor ERG)
- TENT4A (terminal nucleotidyltransferase 4A)
- FKBP5 (FKBP prolyl isomerase 5)
- FOSL1 (FOS like 1, AP-1 transcription factor subunit)
- IGF1 (insulin like growth factor 1)
- F2RL1 (F2R like trypsin receptor 1)
- SHC1 (SHC adaptor protein 1)
- GYG1 (glycogenin 1)
- HK2 (hexokinase 2)
- FABP5 (fatty acid binding protein 5)
- SLC25A32 (solute carrier family 25 member 32)
- EPHA2 (EPH receptor A2)
- IFRD2 (interferon related developmental regulator 2)
- ITPR1 (inositol 1,4,5-trisphosphate receptor type 1)
- MMP9 (matrix metallopeptidase 9)
- EPAS1 (endothelial PAS domain protein 1)
- TSR1 (TSR1 ribosome maturation factor)
- CALD1 (caldesmon 1)
- SPTAN1 (spectrin alpha, non-erythrocytic 1)
- TGIF1 (TGFB induced factor homeobox 1)
- CD9 (CD9 molecule)
- IGHM (immunoglobulin heavy constant mu)
- CTSC (cathepsin C)
- CCN1 (cellular communication network factor 1)
- SLC12A2 (solute carrier family 12 member 2)
- SLCO4A1 (solute carrier organic anion transporter family member 4A1)
- POLR3G (RNA polymerase III subunit G)
- COL11A1 (collagen type XI alpha 1 chain)
- DUSP5 (dual specificity phosphatase 5)
- SINHCAF (SIN3-HDAC complex associated factor)
- TM4SF1 (transmembrane 4 L six family member 1)
- CYTL1 (cytokine like 1)
- RIOX2 (ribosomal oxygenase 2)
- CBFB (core-binding factor subunit beta)
- FAT1 (FAT atypical cadherin 1)
- RRM2 (ribonucleotide reductase regulatory subunit M2)
- MYC (MYC proto-oncogene, bHLH transcription factor)
- HES1 (hes family bHLH transcription factor 1)
- AEBP1 (AE binding protein 1)
- GLRX (glutaredoxin)
- ODC1 (ornithine decarboxylase 1)
- AREG (amphiregulin)
- PLAU (plasminogen activator, urokinase)
- VDAC1 (voltage dependent anion channel 1)
- WDR3 (WD repeat domain 3)
- MRTO4 (MRT4 homolog, ribosome maturation factor)
- MAP2K3 (mitogen-activated protein kinase kinase 3)
- NTRK2 (neurotrophic receptor tyrosine kinase 2)
- STK26 (serine/threonine kinase 26)
- XBP1 (X-box binding protein 1)
- LGALS3 (galectin 3)
- GAL (galanin and GMAP prepropeptide)
- REXO2 (RNA exonuclease 2)
- HSD11B1 (hydroxysteroid 11-beta dehydrogenase 1)
- AKAP12 (A-kinase anchoring protein 12)
- ITM2A (integral membrane protein 2A)
- PHLDA2 (pleckstrin homology like domain family A member 2)
- SLC35F2 (solute carrier family 35 member F2)
- PHLDA1 (pleckstrin homology like domain family A member 1)
- SPTBN1 (spectrin beta, non-erythrocytic 1)
- FAM3C (FAM3 metabolism regulating signaling molecule C)
- WT1 (WT1 transcription factor)
- ITGB5 (integrin subunit beta 5)
- PNO1 (partner of NOB1 homolog)
- TNFRSF12A (TNF receptor superfamily member 12A)
- JAG1 (jagged canonical Notch ligand 1)
- SLC20A1 (solute carrier family 20 member 1)
- PLA2G2A (phospholipase A2 group IIA)
- ELK3 (ETS transcription factor ELK3)
- CEMIP2 (cell migration inducing hyaluronidase 2)
- KRT18 (keratin 18)
- ETS2 (ETS proto-oncogene 2, transcription factor)
- MT1E (metallothionein 1E)
- SPRY1 (sprouty RTK signaling antagonist 1)
- SERPINE1 (serpin family E member 1)
- DPH2 (diphthamide biosynthesis 2)
- CCN2 (cellular communication network factor 2)
- ENO1 (enolase 1)
- SLC2A3 (solute carrier family 2 member 3)
- UPP1 (uridine phosphorylase 1)
- INPP1 (inositol polyphosphate-1-phosphatase)
- ICAM1 (intercellular adhesion molecule 1)
- RAP1GAP2 (RAP1 GTPase activating protein 2)
- SERPINB1 (serpin family B member 1)
- TNC (tenascin C)
- PFKP (phosphofructokinase, platelet)
- MT1H (metallothionein 1H)
- MTHFD2 (methylenetetrahydrofolate dehydrogenase (NADP+ dependent) 2, methenyltetrahydrofolate cyclohydrolase)
- MCL1 (MCL1 apoptosis regulator, BCL2 family member)
- ANXA1 (annexin A1)
- MT1G (metallothionein 1G)
- EIF5A (eukaryotic translation initiation factor 5A)
- ME2 (malic enzyme 2)
- CD24 (CD24 molecule)
- ADAM9 (ADAM metallopeptidase domain 9)
- COL3A1 (collagen type III alpha 1 chain)
- COMP (cartilage oligomeric matrix protein)
- TCF4 (transcription factor 4)
- DHRS2 (dehydrogenase/reductase 2)
- EMP1 (epithelial membrane protein 1)
- DSG2 (desmoglein 2)
- TFPI (tissue factor pathway inhibitor)
- SFRP4 (secreted frizzled related protein 4)
- TSPAN4 (tetraspanin 4)
- PTGER2 (prostaglandin E receptor 2)
- THBS2 (thrombospondin 2)
- COL15A1 (collagen type XV alpha 1 chain)
- MAFF (MAF bZIP transcription factor F)
- EXOSC4 (exosome component 4)
- DPT (dermatopontin)
- SPARCL1 (SPARC like 1)
- KRT8 (keratin 8)
- NME1 (NME/NM23 nucleoside diphosphate kinase 1)

Set: LJP009 HEPG2 24H-PD-0325901-0.37
